Organism: Homo sapiens
Source: Harmonizome dataset LINCS L1000 CMAP Signatures of Differentially Expressed Genes for Small Molecules
Set type: small molecule perturbation
Association: gene-small molecule associations by differential expression of gene following small molecule perturbation
Measurement: gene expression by L1000 assay

Increased expression (97):
- 1060P11.3
- ALDOC (aldolase, fructose-bisphosphate C)
- ANKRD46 (ankyrin repeat domain 46)
- ANXA6 (annexin A6)
- ARHGAP29 (Rho GTPase activating protein 29)
- ASMTL (acetylserotonin O-methyltransferase like)
- ATF3 (activating transcription factor 3)
- ATP6V1D (ATPase H+ transporting V1 subunit D)
- BAD (BCL2 associated agonist of cell death)
- BCL2A1 (BCL2 related protein A1)
- BNIP3L (BCL2 interacting protein 3 like)
- BPHL (biphenyl hydrolase like)
- C3orf52 (chromosome 3 open reading frame 52)
- CAP1 (cyclase associated actin cytoskeleton regulatory protein 1)
- CCL20 (C-C motif chemokine ligand 20)
- CETN2 (centrin 2)
- CGRRF1 (cell growth regulator with ring finger domain 1)
- CHI3L1 (chitinase 3 like 1)
- CHST15 (carbohydrate sulfotransferase 15)
- CITED2 (Cbp/p300 interacting transactivator with ED-rich tail 2)
- CKB (creatine kinase B)
- CLDN10 (claudin 10)
- CLU (clusterin)
- CPNE3 (copine 3)
- CRLF1 (cytokine receptor like factor 1)
- CYB5A (cytochrome b5 type A)
- CYFIP2 (cytoplasmic FMR1 interacting protein 2)
- DLX2 (distal-less homeobox 2)
- DNAJB1 (DnaJ heat shock protein family (Hsp40) member B1)
- DSE (dermatan sulfate epimerase)
- DSTN (destrin, actin depolymerizing factor)
- DUSP5 (dual specificity phosphatase 5)
- EEF1A2 (eukaryotic translation elongation factor 1 alpha 2)
- ENPP1 (ectonucleotide pyrophosphatase/phosphodiesterase 1)
- ESYT1 (extended synaptotagmin 1)
- FAM50A (family with sequence similarity 50 member A)
- FKBP1B (FKBP prolyl isomerase 1B)
- G0S2 (G0/G1 switch 2)
- GCH1 (GTP cyclohydrolase 1)
- GSDMB (gasdermin B)
- GSTM3 (glutathione S-transferase mu 3)
- HERC5 (HECT and RLD domain containing E3 ubiquitin protein ligase 5)
- HOXC6 (homeobox C6)
- HS3ST1 (heparan sulfate-glucosamine 3-sulfotransferase 1)
- HSPA1A (heat shock protein family A (Hsp70) member 1A)
- ID2 (inhibitor of DNA binding 2)
- IFI44 (interferon induced protein 44)
- IFI44L (interferon induced protein 44 like)
- IFI6 (interferon alpha inducible protein 6)
- IFT57 (intraflagellar transport 57)
- INSIG1 (insulin induced gene 1)
- ISG15 (ISG15 ubiquitin like modifier)
- KCNK3 (potassium two pore domain channel subfamily K member 3)
- L1CAM (L1 cell adhesion molecule)
- MCAM (melanoma cell adhesion molecule)
- METRN (meteorin, glial cell differentiation regulator)
- MLF1 (myeloid leukemia factor 1)
- MMD (monocyte to macrophage differentiation associated)
- MTERF3 (mitochondrial transcription termination factor 3)
- MUC5B (mucin 5B, oligomeric mucus/gel-forming)
- MXRA7 (matrix remodeling associated 7)
- NLRP2 (NLR family pyrin domain containing 2)
- NME7 (NME/NM23 family member 7)
- NMT2 (N-myristoyltransferase 2)
- NOSIP (nitric oxide synthase interacting protein)
- NQO1 (NAD(P)H quinone dehydrogenase 1)
- NR4A2 (nuclear receptor subfamily 4 group A member 2)
- OAT (ornithine aminotransferase)
- PAM (peptidylglycine alpha-amidating monooxygenase)
- PAPSS2 (3'-phosphoadenosine 5'-phosphosulfate synthase 2)
- PCOLCE2 (procollagen C-endopeptidase enhancer 2)
- PEG10 (paternally expressed 10)
- PLA2G15 (phospholipase A2 group XV)
- PLAAT3 (phospholipase A and acyltransferase 3)
- PRKACB (protein kinase cAMP-activated catalytic subunit beta)
- PRKAR2B (protein kinase cAMP-dependent type II regulatory subunit beta)
- PRUNE2 (prune homolog 2 with BCH domain)
- PSPH (phosphoserine phosphatase)
- PTGS2 (prostaglandin-endoperoxide synthase 2)
- RBP4 (retinol binding protein 4)
- RGS2 (regulator of G protein signaling 2)
- RHOB (ras homolog family member B)
- RTN3 (reticulon 3)
- SERPINE2 (serpin family E member 2)
- STUB1 (STIP1 homology and U-box containing protein 1)
- STX1A (syntaxin 1A)
- TES (testin LIM domain protein)
- TIPARP (TCDD inducible poly(ADP-ribose) polymerase)
- TMSB15A (thymosin beta 15A)
- TOB1 (transducer of ERBB2, 1)
- TPD52 (tumor protein D52)
- TSPAN13 (tetraspanin 13)
- TUBA1A (tubulin alpha 1a)
- TUBB2A (tubulin beta 2A class IIa)
- UCP2 (uncoupling protein 2)
- UGCG (UDP-glucose ceramide glucosyltransferase)
- VAT1 (vesicle amine transport 1)

Decreased expression (71):
ADI1 ALCAM ALDH3A1 ANK3 ANXA1 APOLD1 ATF5 AZU1 BASP1 BAZ1A BDH1 BPTF CCL2 CD9 CEBPD CXCR4 ELF1 EMP3 EVI2B EVL EXOSC4 FCER1A GLIPR1 GPM6B JADE2
KANK1 KAT6B KRT14 KRT15 KRT17 KRT5 KRT6A KRT6B KYNU LMO2 LXN LYPLA1 MAFF MGST2 MICALL1 MRPL23 MYB MYC NMI PCBD1 PECAM1 PICALM PIP5K1B PLK1 POSTN
PPBP PPP2R3C PTGS1 PYCARD RNH1 RSL1D1 SCAND1 SCUBE2 SLC26A2 SOX17 SPARCL1 SPRR1A SPRR1B SPRY1 STAG2 STXBP2 SUV39H1 THBS1 WIPF1 YWHAE ZFP36L2

Gene list: BRD-K69840642_HDAC6 inhibitor ISOX_NOMO1_6.0_h_10.0_um
